# Olanzapine_NCI-H1573

Organism: Homo sapiens
Source: Harmonizome dataset Tahoe Therapeutics Tahoe 100M Perturbation Atlas
Set type: drug perturbation
Association: gene-drug perturbation associations by differential expression of gene following drug perturbation
Measurement: gene expression by RNA-seq

Olanzapine perturbation in NCI-H1573 cell line (Tahoe Therapeutics)

Increased expression (100):
GRAMD1B THSD4 CEMIP MCL1 KRT18 PDE4D MYH9 HSP90AA1 PLEC GCLC PM20D1 AKAP12 PITPNC1 CES1 LAMA4 DSPP PABPC1 TOP1 YWHAZ MYOF MACF1 SEMA3C HNRNPA1 TBC1D22A SMAD3
BCAR3 NR3C1 MAP3K20 DYNC1H1 CALM1 WWOX MSN ERRFI1 SLTM MAGEA4 FLNA NTSR1 EIF4G1 MAP4K4 KCNMA1 MPRIP EXT1 HSP90AB1 TES ATF4 PPP1R15A HYOU1 APLP2 HECTD1 ITGA2
BMP6 SPTBN1 ELL2 ANKRD11 TSC22D2 ATP2B1 MT2A TNFAIP8 PYGL HSP90B1 FAM13A HNRNPA2B1 IMMP2L ITPR2 SVIL SDC1 HSPA8 DST EZR HMGA2 NPAS2 RPL7 RPS4X SIPA1L1 FTH1
SLC26A2 TPM3 ATP11A ATP2C2 IGFBP5 RNF149 HNRNPH1 CANX DOCK4 SIK3 ARGLU1 AKAP13 NFE2L1 RFFL FLNB SEPTIN9 LANCL2 RIMS2 ZNF281 SAMD4A NEDD4L IRS2 SLC9D1 DIAPH1 ATP1A4

Decreased expression (100):
- GAPDH (glyceraldehyde-3-phosphate dehydrogenase)
- ERO1A (endoplasmic reticulum oxidoreductase 1 alpha)
- LRP1B (LDL receptor related protein 1B)
- PTGS2 (prostaglandin-endoperoxide synthase 2)
- UBC (ubiquitin C)
- EGFR (epidermal growth factor receptor)
- PTPRM (protein tyrosine phosphatase receptor type M)
- ASPH (aspartate beta-hydroxylase)
- GPRC5A (G protein-coupled receptor class C group 5 member A)
- NDRG1 (N-myc downstream regulated 1)
- TMSB10 (thymosin beta 10)
- TMTC2 (transmembrane O-mannosyltransferase targeting cadherins 2)
- INTS6 (integrator complex subunit 6)
- ANKRD12 (ankyrin repeat domain 12)
- EGR1 (early growth response 1)
- ANKRD10 (ankyrin repeat domain 10)
- ZMYND8 (zinc finger MYND-type containing 8)
- SOD2 (superoxide dismutase 2)
- ATP1B1 (ATPase Na+/K+ transporting subunit beta 1)
- LOC112694756 (uncharaterized LOC112694756)
- PATJ (PATJ crumbs cell polarity complex component)
- LAMC2 (laminin subunit gamma 2)
- TPT1 (tumor protein, translationally-controlled 1)
- NABP1 (nucleic acid binding protein 1)
- ACTG1 (actin gamma 1)
- CD55 (CD55 molecule (Cromer blood group))
- EFNA5 (ephrin A5)
- SLC38A1 (solute carrier family 38 member 1)
- BIRC3 (baculoviral IAP repeat containing 3)
- RPS27A (ribosomal protein S27a)
- SCD (stearoyl-CoA desaturase)
- AHNAK (AHNAK nucleoprotein)
- VOPP1 (VOPP1 WW domain binding protein)
- PARP14 (poly(ADP-ribose) polymerase family member 14)
- DSCAM (DS cell adhesion molecule)
- TNS3 (tensin 3)
- FBXO11 (F-box protein 11)
- SPDYA (speedy/RINGO cell cycle regulator family member A)
- SEMA4B (semaphorin 4B)
- STAT1 (signal transducer and activator of transcription 1)
- NCOA7 (nuclear receptor coactivator 7)
- MGAT4C (MGAT4 family member C)
- BRWD1 (bromodomain and WD repeat domain containing 1)
- RICTOR (RPTOR independent companion of MTOR complex 2)
- MYO1D (myosin ID)
- GBE1 (1,4-alpha-glucan branching enzyme 1)
- NRIP1 (nuclear receptor interacting protein 1)
- MCTP1 (multiple C2 and transmembrane domain containing 1)
- SP100 (SP100 nuclear body protein)
- NR4A1 (nuclear receptor subfamily 4 group A member 1)
- RPS24 (ribosomal protein S24)
- OSMR (oncostatin M receptor)
- HLA-B (major histocompatibility complex, class I, B)
- AKR1C1 (aldo-keto reductase family 1 member C1)
- CEACAM6 (CEA cell adhesion molecule 6)
- ARIH1 (ariadne RBR E3 ubiquitin protein ligase 1)
- CYP24A1 (cytochrome P450 family 24 subfamily A member 1)
- SQSTM1 (sequestosome 1)
- RBPJ (recombination signal binding protein for immunoglobulin kappa J region)
- LIMCH1 (LIM and calponin homology domains 1)
- ZBTB20 (zinc finger and BTB domain containing 20)
- PDLIM5 (PDZ and LIM domain 5)
- WDR45B (WD repeat domain 45B)
- MON2 (MON2 regulator of endosome-to-Golgi trafficking)
- CSGALNACT1 (chondroitin sulfate N-acetylgalactosaminyltransferase 1)
- NUFIP2 (nuclear FMR1 interacting protein 2)
- CATSPERB (catsper channel auxiliary subunit beta)
- GM2A (ganglioside GM2 activator)
- MYO1E (myosin IE)
- NAMPT (nicotinamide phosphoribosyltransferase)
- RPL34 (ribosomal protein L34)
- USP53 (ubiquitin specific peptidase 53)
- DDX5 (DEAD-box helicase 5)
- UBE2E2 (ubiquitin conjugating enzyme E2 E2)
- WASF2 (WASP family member 2)
- TRAF3 (TNF receptor associated factor 3)
- P4HA1 (prolyl 4-hydroxylase subunit alpha 1)
- CAMK2D (calcium/calmodulin dependent protein kinase II delta)
- CCNI (cyclin I)
- PRRC2C (proline rich coiled-coil 2C)
- CP (ceruloplasmin)
- ANXA2 (annexin A2)
- SLC12A2 (solute carrier family 12 member 2)
- NCOA3 (nuclear receptor coactivator 3)
- GPC6 (glypican 6)
- BRWD3 (bromodomain and WD repeat domain containing 3)
- LPP (LIM domain containing preferred translocation partner in lipoma)
- CAPZA2 (capping actin protein of muscle Z-line subunit alpha 2)
- CTNNA1 (catenin alpha 1)
- B2M (beta-2-microglobulin)
- SDC4 (syndecan 4)
- MAML2 (mastermind like transcriptional coactivator 2)
- GNAS (GNAS complex locus)
- SENP5 (SUMO specific peptidase 5)
- ZMYM2 (zinc finger MYM-type containing 2)
- H1-0 (H1.0 linker histone)
- S100A10 (S100 calcium binding protein A10)
- AGAP1 (ArfGAP with GTPase domain, ankyrin repeat and PH domain 1)
- ARID2 (AT-rich interaction domain 2)
- RPL30 (ribosomal protein L30)
